# Bet Releases Mediator Cis GSE74651 1

Organism: Mus musculus
Source: Enrichr library RNAseq Automatic GEO Signatures Mouse
Set type: genes differentially expressed between conditions of a GEO RNA-seq study

Up-regulated or higher (250):
Abhd17a, Adpgk, Adsl, Ahcy, Ahcyl, Aldh18a1, Angpt1, Anp32b, Ap3s1, Asns, Ass1, Atad3a, Atf4, Atf5, Atp5mc1, Bltp3a, Bmpr1a, Bri3bp, Bysl, Bzw2, C1qbp, C1qtnf12, Carm1, Cdc25a, Cdca7,
Cenpm, Cerk, Cftr, Chek1, Chic2, Cinp, Clec12a, Clic4, Cnot9, Col5a3, Cox15, Csnk2a2, Ctla4, Ctsh, Dach1, Ddx18, Ddx21, Dis3, Dnaja3, Dut, Ebna1bp2, Ecsit, Eef1g, Eif1a, Eif2b3,
Eif2s2, Eif4a-ps4, Eif4a1, Eif4e, Elane, Eprs1, Exo1, Exosc1, Flt1, Foxk2, Fubp1, Galk1, Gapt, Gars1, Gata2, Get1, Gfi1, Glo1, Gm10163, Gm10705, Gm12070, Gm12669, Gm4204, GM43738, Gm5597,
Gm5913, Gm7336, Gm9531, Gm9755, Gm9761, Gnl3, Gp1bb, Gphn, Gpt2, Gtpbp4, H2ac8, Haus6, Hdc, Hells, Hnrnpab, Hsp90ab1, Hspa5, Hspa8, Hspa9, Hspd1, Ifrd1, Ifrd2, Igf1r, Impdh1, Ino80e,
Ipo4, Ipo7, Irx5, Kdm8, Krtcap2, Larp7, Lrig3, Ltv1, Med8, Meis1, Metrn, Mical2, Mllt3, Mrpl12, Mrpl15, Mrpl42, Mrpl48, Mrpl54, Mrps22, Mrps28, Mrto4, Ms4a3, Msmp, mt-Nd1, Mtap,
Mthfd1l, Mthfd2, Mybbp1a, Mycbp, Naf1, Nars1, Nat10, Nbn, Ndufs8, Ngp, Noc2l, Myc, Nolc1, Nop2, Nop56, Nop58, Npepl1, Npm1, Nt5c3, Nucleolin, Nup54, Nxn, Odc1, Orc2, Orc6,
Pa2g4, Pabpc4, Pck2, Pdcd11, Pdlim1, Pfkp, Phb2, Phgdh, Pik3cb, Pim3, Pin4-ps, Polr1b, Ppat, Ppfibp2, Ppp1ccb, Ppp2ca, Prepl, Prtn3, Psat1, Psmd8, Ptcd3, Ptprcap, Lars1, Pus7, Ranbp1,
Rbm12, Rex2, Rgcc, Rhbdl3, Rnaseh2b, Rnps1, Rpl23a, Rpn1, Rps26, Rpsa-ps10, Rrm2, Rrp15, Rrp1b, Rrp9, Rsl1d1, Rsl24d1, Sdhd, Septin11, Serpinb1a, Set, Sgms2, Shmt1, Shmt2, Siah2, Skp2,
Slc19a1, Slc1a5, Slc28a2, Slc35b1, Slc3a2, Slc43a3, Slc7a1, Slc7a5, Slpi, Snrpa, Snu13, Srm, Ssr3, Stat4, Stau2, Tada2a, Taf5l, Tars1, Tasp1, Tbrg4, Tdg, Thg1l, Thyn1, Timcc, Timm23,
Timm8a1, Timm9, Tipin, Tm9sf2, Tmed3, Tmem170b, Tsr1, Ttc7b, Ube2l3, Usp12, Usp39, Utp4, Vat1, Wars1, Wbp11, Wdr43, Wdr75, Xk, Xxylt1, Yaf2, Yars1, Ybx3, Ydjc, Zfas1, Zmynd19

Down-regulated or lower (250):
Vps13c, Tbxas1, Hgf, Met, Tns1, Gbp7, H2-Q7, Cenpf, Nabp1, Slc44a1, Gm13331, Slfn2, Adcy3, Trp53inp1, Rab8b, Ces1d, Arrdc4, Dhrs3, Ctsd, Klf6, Mgst1, Fnip2, 6430548M08Rik, Vamp1, Gstt3, Stau1,
Tmem86a, Plod1, Baiap2, Celf3, Irgm1, Qsox1, Mgam, Ctsb, Cst3, Parp14, Ifnar1, Coq8a, Lrrc8c, Sorl1, Nrp2, Cd300a, Sec11c, Mag, Ifitm3, Appl2, Gns, Pnpla7, Cbx6, Trf, Ctss,
Serpinf1, Tlr7, Nfkbia, Megf8, Mefv, Anxa5, Idua, Ing4, Bcas3, Lrba, Pcdhga8, Ccng2, Arhgap24, Clec7a, Ifi203, Trim30b, Wdr13, Frrs1, Cttnbp2nl, Camk1, Xdh, Cd14, Irgm2, Myo1f, Sh3bp5,
Adgre1, Trim34a, Dpep2, Plekhg3, P2ry13, Gm21370, Tmem71, Gm7353, Pbxip1, Iqgap3, Snx29, S1pr2, Tpd52, Psap, Lrp1, Lgals3bp, Nrxn1, Sh3pxd2b, Glb1l, Pcyox1l, Cplane1, Ctnnd1, Hexim1, Agbl3, Gm20056,
Wfdc17, Ptprn, Pcmtd1, Tmt1a, Ctdsp2, Rab7b, Tns3, Hsd11b1, Acox3, Mroh1, Dop1b, Gm11585, Dnase1l1, Polr2a, Mpeg1, Cyria, Mitf, F10, Alpk1, Trpc2, Cpq, H2bc21, Stom, Parp12, H2ac18,
Crebrf, Ptafr, A630023A22Rik, Klhl24, Tnfrsf1b, Gsap, Mroh2a, Natd1, Itgb3, Snx10, Asph, H2-Q5, Grn, Arap1, Bmx, Lpp, Rdm1, Ints6l, P2rx7, Naga, Nlgn2, Siae, Ndrg1, Hpse, Nlrp3,
Igflr1, Zfp629, Gas7, Fam120c, Tnfrsf23, H3f3c, Sgsh, Dusp6, Matk, Uba7, Mctp1, Kcnj2, Ccl9, Glce, Trem1, Tns4, Plau, Calcoco1, Rsrp1, Nlrp1b, Tjp3, Tgoln1, St3gal1, Hspa2, Gm12928,
Npy4r, Ap3d1, H2-Q4, Rin2, Rassf4, Clec2i, Tlr13, Mras, Gm13241, Trip6, Adhfe1, Cx3cr1, H2-D1, Hdac9, Cd1d1, Pi16, Fcgr3, Lrrfip1, Nrg1, Evl, Acox1, Ctsl, Rnasel, Pcp4l1, Mcpt8, C3,
Pde7b, Hacd4, Fblim1, Trim30a, Cd93, Csf1r, Stag3, Ezh1, Sestd1, Apobec1, Klf3, Amd-ps3, Cntnap1, Rnase4, Sell, Rai14, Ctso, Bmf, Filip1l, Il10ra, Ypel3, Sppl2a, Arl6ip1, Tlr9, Pcmtd2,
Pla2g15, Trem2, RP24-364D22.5, Gm13163, Pram1, Tnfaip8l2, Pik3r6, Baz2a, Slc43a2, Sirpb1c, Crocc, Slc9a9, Hfe, BC022960, Scarb2, Hbp1, Slc17a5, Il6ra, Tnfrsf26, Sft2d2, Lyz2, Slfn4, Vwa5a

Study: GSE74651
